# gata4 18812176 jejunum tissue lof mouse gpl1261 gds3486

Organism: Mus musculus
Source: Enrichr library TF-LOF Expression from GEO
Set type: genes differentially expressed after knockdown, knockout, mutation or overexpression of the named gene
Resource: http://www.ncbi.nlm.nih.gov/geo/

Up-regulated or higher (542):
1422238_AT, 2310024H09Rik, 2310069B03Rik, 2810433D01Rik, 2900072G11Rik, 4921509J17Rik, 4930447F24Rik, 4930448K20Rik, 4933404K08Rik, 4933406B15Rik, 6030422H21Rik, 6430548M08Rik, 9130024F11Rik, A230055J12RIK, A230059L01Rik, A230091C14Rik, A930011E06Rik, AA511261, Abcg2, Abi3, Ackr4, Acly, Acsm2, Acsm3, Actr3,
Adamts2, Adk, Adm, Agpat2, Agr2, AI451458, AI607873, AI843639, Ajm1, Ak4, Akap19, Aldh2, Ampd3, Anapc1, Angptl4, Ankrd24, Ankrd29, Ankrd39, Anxa3, Ap3m2, Apcdd1, Aplf, Appl1, Arfgef3, Arhgap5,
Arhgef3, Arid3b, Arl1, Arpp19, Asap1, Atp2b1, Atrx, AU015438, AU022804, AU040259, AV232053, AV264559, AV336901, AW493503, B4galt1, Bach1, Baiap2l1, BB077313, BB168244, BB200542, BB266893, BB270750, BB337711, BB429362, BB614861,
BB624790, BB627097, Bcl2l15, Bclaf3, Bdp1, BE944618, BE952592, BG065575, BG068633, BG071268, Bhmt2, Blmh, BM244399, BM250340, Bmpr2, Bpgm, Bphl, BQ032894, BQ177031, Braf, Btf3l4, Bzw1, C030043A13Rik, C1galt1, C76331,
C80865, Ca12, Camk2d, Canx, Capza1, Card14, Cars2, Casp8, Ccdc185, Ccdc191, Ccdc28b, Ccdc93, Cd2ap, Cd38, Cd55, Cd9, Cdc42se1, Cdkn1a, Ceacam1, Ceacam2, Cend1, Cers5, Cetn3, Cfap418, Chmp1b2,
Clca2, Cldn2, Cldn8, Clip3, Cln8, Cpa5, Cpne8, Creb1, Creb3l4, Csn1s1, Csnk1a1, Ctbs, Ctnnal1, Cttn, Cttnbp2nl, Cxadr, Cxcl3, Cyp20a1, Cysrt1, Cyth3, D4Ertd617e, Dact3, Dbf4, Ddah1, Ddx39b,
Defa-rs2, Defa31, Dennd10, Dgki, Dnmt3a, Drc4, Dusp3, Dync1li2, E2f5, Eeig2, Ehf, Lbp, Eif2b1, Eif2s2, Eif3c, Eif3e, Eif3m, Elovl1, Elovl5, Emc7, Enoph1, Enox2, Entpd4, Entr1, Epb41l1,
Epb41l2, Ereg, Eri1, Exoc5, Exosc8, Fabp6, Fads2, Fam174a, Fanca, Fank1, Ferry3, Fgf17, Fggy, Fhad1, Fig4, Flnb, Foxa1, Foxred2, Fundc2, Galnt3, Galnt4, Garem1, Gars1, Gdpd1, Gfpt1,
Gipc1, Gjd2os, Glipr2, Glul, Gm10804, Gm11149, Gm14295, Gm16316, Gm16867, Gm19500, Gm2223, Gm32819, GM9817, Gmds, Gng10, Gng12, Gnpnat1, Gp1bb, Gpr15lg, Greb1, Gypa, H2bc6, Hacd2, Hao2, Hikeshi,
Cpd, Hoxb6, Hoxb8, Hpd, Hs3st1, Hsd11b2, Hsf2bp, Hsp90b1, Hspa12a, Hspa13, Hspa4l, Htr2c, Htra1, Ido1, Ier5, Ifng, Ift27, Igbp1, Igf1, Il7, Inpp5k, Isx, Itgav, Itgb6, Itih5,
Itsn2, Kalrn, Katnbl1, Kctd10, Kctd5, Kdm7a, Kif1b, Kifap3, Klf12, Klhl2, Kpna3, Krt18, Krt7, Krtap10-4, Laptm4b, Lelp1, Lims1, Lrrc27, Lrrc42, Lypd4, Mageb3, Mal2, Map3k7, Map7d2, Marcks,
Mboat1, Lpcat4, Mbtd1, Mc2r, Mctp2, Mecr, Med18, Med21, Mef2d, Megf9, Metap1, Mfhas1, Mgat4c, Mims1, Mipol1, Mllt3, Mlph, Mlst8, Mmab, Mospd2, Mrfap1, Mrgpra3, Mrpl1, Mrpl20, Mrpl50,
Mrpl51, Mrpl9, Mrtfb, Ms4a2, Mt2, Mtmr10, Myadm, Myl12a, Mylip, Mylk2, Myo1b, Nabp1, Naip6, Nans, Nars1, Ncapg, Nck1, Ncoa1, Nedd4, Nek1, Nfasc, Nipal1, Nipal2, Nipal4, Nipsnap2,
Nkain1, Nlrx1, Nono, Nostrin, Npc2, Npl, Nr0b2, Nr1h4, Nr2f2, Nts, Nudt9, Oas1f, Obsl1, Ola1, Oog3, P2ry2, Pabpc1, Paip2, Paqr5, Pcnx4, Pcsk2, Pde9a, Pdia6, Pdp1, Pdzk1ip1,
Pecr, Pfdn5, Phactr2, Phf20, Phgr1, Phyhip, Pinlyp, Pir, Pkp2, Pla2g10, Plcd1, Plce1, Plekha2, Pllp, Plxna2, Pof1b, Polr2e, Polr2f, Pomc, Ppp1r12a, Ppp1r7, Ppp2r1a, Ppp2r1b, Prdx6b, Prelid2,
Prepl, Mbp, Prkaa2, Prkab1, Prkar1a, Prodh, Prpf38a, Prss23, Psmd6, Psmd7, Ptger4, Ptk6, Ptpn2, Ptprk, Pus10, Pwp1, Qdpr, Rabgef1, Rap2b, Rbbp4, Rbfox2, Rbl1, Rcn2, Reg3g, Retnlb,
Rffl, Rgmb, Rheb, Rnase4, Rnasel, Rnf152, Rnf180, Rnps1, Rpain, Rpl13, Rpl39-ps1, Rps24, Rps6ka3, Rtn4, Sack1e, Sars1, Scd2, Sct, Sdf2l1, Selenom, Sem1, Septin6, Septin8, Serpinb9, Sft2d2,
Sgk2, Sgsm3, Sh3bgrl2, Sh3bp4, Sh3rf3, Sigmar1, Skp1, Slamf6, Slc10a2, Slc1a4, Slc25a17, Slc25a20, Slc26a2, Slc2a1, Slc30a1, Slc30a10, Slc35a1, Slc36a4, Slc39a1, Slc39a6, Slc44a1, Slc44a2, Slc44a4, Slc48a1, Slc51a,
Slc51b, Slc52a3, Slc5a8, Slc60a1, Slc6a14, Slc72a1, Slc9d1, Slco2a1, Smc5, Smim3, Smox, Smyd1, Snx1, Snx5, Socs6, Spast, Spdef, Spry4, Sptbn1, Mucl2, Srpk2, Ssr4, St6galnac6, Stambpl1, Stk3,
Stom, Strn, Stt3b, Suclg2, Suox, Supt16, Sval1, Svbp, Syt7, Sytl1, Tank, Tc2n, Tceal1, Tceal8, Tcf12, Thumpd3, Tle3, Tlr2, Tmem117, Tmem252, Tmem69, Tmigd1, Tmsb4x, Tmtc3, Tnfaip8l1,
Tnfrsf11a, Tnpo2, Tns2, Tor2a, Trappc13, Trim37, Trim40, Trp53i11, Tspan1, Tspan12, Tst, Ttc39a, Ttc39b, Ttc5, Tuba4a, Txnip, Ube2k, Ube2v2, Ubl4a, Ublcp1, Ubtd2, Umps, Upk1b, Urgcp, Usp14,
Utp11, Vmn1r30, Wars1, Xk, Xpo7, Xrn2, Ybx1, Ywhae, Zbtb33, Zfp326, Zfp467, Zfp68, Zfp773, Zfp800, Zfp931, Zfx, Zwint

Down-regulated or lower (500):
1422426_AT, 1438152_AT, 1444600_AT, 1600014C10Rik, 1600022D10Rik, 1700048F04Rik, 2210016H18Rik, 2210411A11Rik, 2500002B13Rik, 2610011E03Rik, 2610021A01Rik, 2810416A17Rik, 4631422I05Rik, 4921518B13Rik, 4921524M04Rik, 4921527H02Rik, 4921531P14Rik, 4930456G14Rik, 4930556A12Rik, 4933412E12Rik, 5330427O13Rik, 5430411C19Rik, 5430421B17, 5430427G11Rik, 5430440L12Rik,
5830417I10Rik, 5830432F11Rik, 8430436C05RIK, 9430025N12Rik, A030003K21Rik, A330001L22Rik, A830082N09Rik, Aadac, Aak1, Abca5, Abcc6, Acat1, Ace, Acsm5, Adam4, Adh4, Adh6a, Adora2b, Adra1a, Adrb1, Aff4, Afmid, Afp, Agbl3, Agbl4,
Agpat3, Ahsp, AI314180, AI447881, AI506883, AI593034, AI597468, AI851474, Akr1cl, Akt1, Ambra1, Ang, Angpt4, Ankrd17, Ankrd28, Anxa6, Ap1s3, Arg2, Arhgap4, Arl14, Arl15, Asah2, Atxn2, Atxn7l3b, AU014973,
AU015536, AU018221, AU041168, AV011805, AV024133, AV237827, AV307358, AV372940, AV375160, AW123678, AW493584, AW550050, AW550676, AW552893, AW554535, AW559079, B230303O12Rik, B830004H01Rik, Bahcc1, Baz2b, BB098324, BB099980, BB158489, BB200921, BB202287,
BB255841, BB355329, BB472447, BB529317, BB535418, BB658382, BB668107, BB750476, BB837112, Bbox1, BC096441, BE627361, BE627957, BE946938, BE951016, BE979373, BE979550, BE986271, BG067912, BG069109, BG069831, BG069895, BG070640, BG072443, BI080569,
Bin1, Birc3, BM121738, BM220188, BM239981, BM246582, BM293514, BQ176442, Bri3bp, Btbd9, C76369, C76510, C78200, C81001, C85403, C8g, Cacfd1, Calu, Capn15, Casp6, Ccar1, Ccdc192, Ccdc66, Ccl24, Cd81,
Cdadc1, Ces2g, Cfap20dc, Chd3, Chd8, Chmp7, Chpt1, Cimap1b, Cimip2a, Clasrp, Cmpk1, Cnpy1, Col4a6, Copg1, Cotl1, Cpeb3, Cpox, Cps1, Crct1, Creb3l2, Crygc, Gip, Ctso, Cul9, Cxcl14,
Cxcl17, Cym, Cyp27a1, Cyp2a5, Cyp2b10, Cyp2s1, Cyp4v3, Dach1, Ddi2, Defb2, Dennd2b, Derl1, Dhfr, Dhrs1, Dkk4, Dll1, Crp, Dnajc6, Dnase1, Dnm3, Dnmt1, Dpp8, Dynlt2b, E130308A19Rik, Echdc3,
Efr3b, Ehbp1, Eif2a, Eif4h, Elp2, En2, Enho, Enpp3, Entpd7, Ep400, Ephb4, Esrrg, Etv6, F5, Fabp1, Fads1, Fam13a, Fancg, Fbln1, Fbxw7, Fgfr4, Firre, Fmn2, Fndc10, Foxj3,
Fras1, Frem1, Rufy3, Fzd4, Galnt2, Gcat, Gdpd2, Gfod1, Gga3, Gh, Gle1, Gm15708, Gm17455, Gm17597, Gm17753, GM19361, Gm1995, GM20120, Gm20605, Gm9947, Gmeb2, Golga1, Golm2, Gosr2, Gpatch2,
Gpatch8, Gpcpd1, Gpr155, Grm8, Gsn, Gstm6, Gstm7, Hbp1, Hdlbp, Hip1r, Hira, Hjurp, Hopx, Hoxc9, Hspa14, Ide, Iffo1, Ifnlr1, Igf2bp3, Il20, Inpp4a, Iqgap3, Irs2, Kank2, Klf7,
Klhl41, Klhl8, Lcmt2, Lct, Ldhd, LOC100503186, Lpgat1, Lrrc36, Lyz1, Macf1, Map3k1, Marchf5, Mark2, Masp1, Mbl2, Me2, Mettl13, Mfge8, Mical1, Mmd, Mocs2, Morn1, Mrgpre, Mrpl11, Mrps9,
Ms4a10, Mtmr4, Mtx3, N4bp2l1, Naa11, Napb, Ncbp3, Ncs1, Ndst1, Nectin1, Nfatc2, Nfib, Ngdn, Nisch, Nqo2, Sf1, Nrdc, Nrxn3, Nsg2, Nup107, Ogdh, Ogt, Oxnad1, P2rx3, Pabir1,
Palld, Papln, Papss2, Pax3, Pax9, Pcdh10, Pcolce, Pcsk4, Pdxk, Pepf, Per3, Pgrmc2, Phf14, Phox2b, Pipox, Pisd, Pkmyt1, Plpp1, Plut, Pmpca, Ppm1j, Ppm1k, Ppp1r42, Pptc7, Prdm16,
Prickle2, Primpol, Prkg2, Prrx1, Prxl2a, Pter, Ptgr1, Ptpn3, Ptprg, Qsox1, Rapgef1, Rasgrf2, Rassf10, Rbbp6, Rbm4b, Rbp3, Rcbtb1, Rdh10, Reg1, Reg2, Retreg1, Retsat, Rgs12, Rigi, Cck,
Rnase1, Rnf144b, Rnf20, Rragd, Rsph3a, Rtn4rl1, Samd10, Samhd1, Scai, Cd36, Sclt1, Scn1a, Sco2, Scrn1, Sec23ip, Selenow, Sema3e, Serbp1, Sfmbt1, Sp5, Sgk3, Sgpl1, Sidt1, Sin3a, Sirt5,
Slc16a10, Slc19a2, Slc23a1, Slc25a28, Slc25a36, Slc25a45, Slc27a2, Slc35e1, Slc35e3, Slc35f1, Slc36a1, Slc46a1, Slc4a7, Slc5a11, Slc5a12, Slc5a4a, Slc6a20b, Slc7a1, Slc7a8, Sln, Smad1, Smad4, Smpdl3b, Snx20, Snx27,
Snx29, Sox4, Spag5, Spata6l, Spdya, Sphk1, Spi16, Srrm1, Ssbp1, Stc1, Stx17, Syt13, Szt2, Tbc1d24, Tbc1d2b, Tbc1d31, Tbc1d5, Tbcel, Tex11, Tha1, Tiaf2, Tigd2, Tmcc1, Tmem108, Tmem135,
Tmem177, Tmem178b, Tmem191, Tmprss2, Tnfsf13os, Tnrc6a, Tnrc6c, Tomm70a, Tox2, Treh, Treml2, Trim63, Trim8, Trmt1l, Trpa1, Trub2, Tubb2b, Tubb3, Ubqln4, Ubxn7, Ugt2a2, Ugt2a3, Ugt2b5, Usp20, Usp24,
Usp37, Utp25, Vkorc1l1, Vma21, Vps37a, Vwce, Wdfy2, Wdr44, Wfs1, Wnk1, Xist, Xylb, Yipf5, Zbtb34, Zc3h11a, Zc3h4, Zfp799, Zfp809, Zfp820, Zfp91, Zfp959, Zfp979, Zfpm1, Zswim6, Zxdc

Study: GDS3486
